Gene list: MGS687 Murine age2mo gastroc mdx and Cmah KO v mdx GSE16438
Species: Mus musculus
Database: Enrichr library SysMyo Muscle Gene Sets
Study: GSE16438
Set type: genes differentially expressed in disease samples or models against controls
Resource: http://sys-myo.rhcloud.com/

Up-regulated or higher (24):
- Tfec (transcription factor EC)
- Mien1 (migration and invasion enhancer 1)
- Mylip (myosin regulatory light chain interacting protein)
- Chrnd (cholinergic receptor, nicotinic, delta polypeptide)
- Platr22 (pluripotency associated transcript 22)
- Depdc1b (DEP domain containing 1B)
- Cxcr2 (C-X-C motif chemokine receptor 2)
- Faap24 (Fanconi anemia core complex associated protein 24)
- Xaf1 (XIAP associated factor 1)
- Ptrh1 (peptidyl-tRNA hydrolase 1 homolog)
- Fndc3c1 (fibronectin type III domain containing 3C1)
- 6230400D17Rik (RIKEN cDNA 6230400D17 gene)
- Crabp1 (cellular retinoic acid binding protein I)
- Taco1os (translational activator of mitochondrially encoded cytochrome c oxidase I, opposite strand)
- C2cd4b (C2 calcium-dependent domain containing 4B)
- Scrib (scribbled planar cell polarity)
- Ldlrap1 (low density lipoprotein receptor adaptor protein 1)
- Prxl2c (peroxiredoxin like 2C)
- A4galt (alpha 1,4-galactosyltransferase)
- Nek4 (NIMA (never in mitosis gene a)-related expressed kinase 4)
- Dsp (desmoplakin)
- Cd59a (CD59a antigen)
- Gal (galanin and GMAP prepropeptide)
- Klhl32 (kelch-like 32)
